Gene set: STT3B
Organism: Homo sapiens
Source: Harmonizome dataset CM4AI KOLF21J CRISPRi Gene Perturbation Atlas
Set type: gene perturbation
Association: gene-gene perturbation associations by differential expression of gene A following perturbation of gene B
Measurement: gene expression by RNA-seq
STT3B, subunit of the oligosaccharyltransferase complex (catalytic). The protein encoded by this gene is a catalytic subunit of a protein complex that transfers oligosaccharides onto asparagine residues. Defects in this gene are a cause of congenital disorder of glycosylation Ix (CDG1X). [provided by RefSeq, Jun 2014] (NCBI Entrez Gene Database, 201595)

Increased expression (221):
PLGLB1, VNN1, SMIM5, TREH, LY6K, BTNL8, MS4A15, PCDHB10, SLX1B, TGM6, OR2B6, TTLL9, PRR20G, CFP, UROC1, KLHL1, KLHL6, ST8SIA4, RNF222, PTGER4, CAPNS2, GSX2, NCF1, C1orf116, TRIM15,
KNG1, PROKR1, NDST4, CCNB1IP1, UCN, PDE6C, SRMS, SLC25A41, PSCA, CRX, CLEC5A, DPPA4, HBB, PRDM13, HMX3, FGF6, SPATA31G1, RGPD3, RGPD4, SKOR1, UCP1, B3GNT8, PBOV1, SFTPB, PTGER1,
TDRD1, IGF2BP3, TUBB8, SPMIP11, SRGN, TEDDM1, WDR64, CSAG2, ACE2, MOV10L1, ABCB11, TAS1R1, HTRA4, GPR35, CCER1, EZHIP, DNAAF6, CIROP, GPRASP3, HTD2, DERPC, PHF24, HAO2, VCX3A, PTCHD1,
UTS2, FAM170A, ATP13A5, TBX21, SLC22A15, P2RY2, SIX1, TMPRSS11A, LAPTM5, NXPE4, CHRD, IDO2, CELA2A, GSC, MYOC, LSP1, OR2L2, SLC9A4, TLR4, NR1I3, PLEKHG7, ITGAM, VWA3B, ENTPD8, IL36R,
HUS1B, SLC6A13, FAM177B, PRM1, KLF1, HIGD2B, SCML4, BTNL3, EDN1, PLSCR5, KRTAP5-10, TTC9B, PYHIN1, SMIM22, VWA7, ISL2, NLRP14, GOLGA8O, SLC17A1, ERVV-1, LRRC25, PGR, CA5A, PENK, ITGB7,
IL9R, KCNV1, TBX1, PRPH, CDRT15L2, KLK12, KLK15, SHOX2, SCGB1A1, TEX38, MEIG1, NR2F1, TICAM1, TCN1, PRG2, C5orf46, ASCL1, TGM3, PTPN7, ISLR2, CSF3R, BACE1, PRAP1, CDC14C, GRAP2,
IL33, USH1C, GADL1, CDH6, FBXL22, NLE1, FMN1, SNRK, MYRFL, AMZ1, PCBP1, FAM50A, DYRK3, C5orf58, WASHC1, SF3B1, PIP4K2A, SMAD2, PFKFB4, VIPR2, HP1BP3, CSTF3, CALHM2, RAB2B, NRP1,
IRF2BP2, GNB1, VMA12, VPS45, ANKS4B, GPD2, PLIN1, ELMO2, KIF1A, WDR24, TMEM63C, FSIP1, SBF2, PRMT2IP, GTF2I, TIMM10B, ASCC2, CALHM6, MCTP2, FHL3, CLTC, PLAUR, REDIC1, C3orf62, ANO6,
RGS10, NEK7, RING1, CYP4X1, ZNF644, ZNF420, ATP9A, NTN1, SCP2, HAUS5, TMED5, CDC40, SMARCA4, GLIPR2, RSF1, C1orf35, CMTM2, FBXO34, MBD5, TSPAN6, ANO1

Decreased expression (90):
NRIP2, PTPRO, NCLN, SDK1, STT3B, CYSRT1, PRSS22, INHBA, LMNTD2, H2AZ2, STKLD1, ANKDD1B, SLC25A35, TAS2R30, GGT1, LIPT2-AS1, CASR, DDX28, CHD6, ITLN2, F5, AKR7L, LOC105378220, GPR75, MFAP4,
OXTR, MSANTD1, TMEM132D, IMPG2, CTXND1, SFRP5, FAM186B, WNT4, HPR, TDRD10, KCNS2, LOC124903233, DQX1, MRAP, ROM1, GHRL, RAP2B, CERS2, CFAP77, MICALL2, SIGLEC10, KBTBD12, COX6A1, LANCL1, GADD45B,
MLXIP, CAMTA1, TRIM22, OMD, VPS13C, LGALSL, TMEM213, MYO1B, CHIC1, RPS6KA4, KRR1, FIGNL1, RRAGA, RASD2, TSNAXIP1, AGL, FZD2, MATN1, ZDHHC21, HNRNPUL2, HDX, DOLK, KIFC1, CALB1, TYW5,
C19orf53, RNF144A, VRK1, GORAB, CDH26, TNPO1, INCA1, TMTC2, GAL3ST1, PNMA3, NHLRC2, ZRANB2, NR4A1, UGDH, CCDC7
